Gene list: MRPL19
Species: Homo sapiens
Database: Enrichr library LINCS L1000 CRISPR KO Consensus Sigs
Set type: genes differentially expressed after knockdown, knockout, mutation or overexpression of the named gene
Resource: https://maayanlab.cloud/sigcom-lincs/#/Download

Up-regulated or higher (244):
CES2, GLB1L2, STXBP2, MOXD1, F5, KDM3A, DLK1, AURKB, SOX9, CTSG, CBX4, FAM50A, KRT1, HLA-B, IL13RA2, ASNS, MLXIP, RPS4Y1, DLST, FGFR3, BEX3, PLA2G2A, ASAP1, MAPK13, MAST2,
IFRD1, HOOK2, BPI, PSAT1, G6PD, RPN2, ZC3H12A, GSTT1, TRIM28, ZNF652, JUNB, LGR5, HLA-DRB1, FASN, OLFM4, COL15A1, PROM1, SLC7A5, CFB, DACH1, PELI2, FLG, TKT, DCAF10, HACD1,
SORT1, TMSB15A, KHSRP, ARNT2, ACP6, FHL1, BID, NDN, CD320, GOLGA8A, MAEA, ODAM, VLDLR, ATP5F1D, PRPF8, TKTL1, FGF9, PHGDH, PIGT, SCML1, P4HB, NEDD9, ACTN1, GALNT6, ZNF512B,
MYH10, PLD3, PTCH1, JADE1, RPS6KA1, COPA, SSR4, MOAP1, SF3B3, PIP5K1B, TNS1, C1S, SRPX, SEC63, LCN2, NELL2, GNAS, SLC7A1, PDZK1IP1, RNF167, GANAB, IL32, DENND4C, BUD23, LYZ,
AKAP11, EGR3, SOBP, BAX, OS9, CXCL14, PRKCSH, CD200, FILIP1L, DAG1, TGM2, MID1IP1, TNS3, PGC, NSUN5, DES, GOLM1, FSTL1, MICAL1, TSPAN8, F13A1, SPTLC1, RNASET2, IRS2, COG7,
HLA-DRA, IRAK1, RBP4, FBLN1, PAFAH1B1, C1R, PRMT1, ACADVL, MTMR11, TSPAN4, IL17RA, SRC, DMBT1, ADA2, TMC5, ELANE, SUPT5H, PLTP, SREBF1, CTDSPL, PRUNE2, MYH11, TIMM9, COQ8A, CLEC11A,
SNX7, DDAH1, HSPG2, TARBP1, OGFOD3, LAPTM4B, MGAT4B, CARHSP1, EPS8L3, FBLN5, GSTM3, DPYSL3, CLC, NPTX2, SEC61A1, SLC7A11, PLBD1, A2M, DMTF1, IGFBP5, COG4, PDLIM7, TUBB6, SLC35E2B, MEPCE,
ACTN4, SCNN1A, WFDC1, F3, RUNX1, MYBL2, ZYX, LRIG1, NUCB1, AGR2, SOD2, ACTG2, CHAC1, LRP5, UBR4, CEMIP, PRSS21, PNMA2, SLPI, PCSK1N, EDF1, LRRN3, CNN1, FCGBP, PIK3CD,
DNM2, CHGB, SLC47A1, PGD, NBEAL2, BRCA1, FBL, NR4A1, SMCO4, ERGIC3, TWF2, NSMF, GPI, TNIP1, LGALS3BP, EPS8L2, MSLN, ANXA3, ZMYND8, TENT5A, PKM, MXRA5, SULT1A1, JAK1, TGFB1,
ABCC3, ATP1A1, KDM5D, NPIPB3, CFD, CST3, CADM1, DGKZ, PHACTR4, DHCR24, ZNF91, SMARCA1, TLE4, CPVL, TM9SF3, LDLR, HYOU1, CDIPT, FLNA

Down-regulated or lower (245):
ACKR3 ACOT13 ADA ADIRF AHNAK AHR AIM2 AKR1C1 AKR1C2 AKR1C3 ALDH1A3 ANO1 ANXA4 APOBEC3B APOBEC3G ARHGAP29 ASPA ASPH ASXL2 BAG2 BBX BLNK BPGM BPHL C1D
CA12 CACYBP CAPN2 CAST CBX1 CCND2 CD58 CD59 CD86 CD9 CHORDC1 CKS2 CLCA4 CLN5 COL5A2 COMMD8 CR2 CRABP1 CRABP2 CRIP1 CRIPT CRYAB CTPS2 CXCL10 CXCL11
CXCL8 CYP1B1 CYP2A6 DCK DDX60 DEPTOR DERA DIO1 DNAJB14 DNAJB4 DOCK4 EMP1 ENPEP EREG FA2H FABP5 FGB FGF1 FGF13 GALNT1 GATA3 GCLM GLUD1 GLUD2 GNAL
GNL2 GOLIM4 GPR137B GPR88 GPRC5A GRB14 GSTA1 GUCY1A1 HBB HEY1 HLA-DOB HOXC10 HOXD1 HSD17B8 HSPA14 HSPA1A HTATIP2 IFI44 IFI44L IFI6 IFIH1 IFIT1 INPP1 INTS13 IPO13
ISG15 ITPRID2 KCNJ15 KDELR3 KIF5B KLF6 KLHL24 KLK6 KMO KRT13 KRT14 KRT15 KRT17 KRT19 KRT6A KRT6B KYNU LMO2 LPXN LY6E LYPD3 MAD2L1 MAFB MAL MAP7
MED7 MFAP3L MMP10 MPHOSPH10 MPZL2 MRPL13 MRPL19 MRPS30 MS4A1 MSH6 MX1 NBN NFAT5 NOTCH3 NPC2 NPEPL1 OAS1 OAS2 OLFML2A P2RX5 PAK1IP1 PBK PCLAF PCYOX1 PDE10A
PECR PERP PEX13 PFKM PFN2 PHLDA2 PIGF PIR PLA2G12A PLAAT3 PLAAT4 PLAT PLEKHF2 POSTN POU2AF1 PRRG1 PSMA6 PSME4 PTHLH PUDP RAB1A RAB40B RAB9A RABGAP1L RAPGEF5
RECQL RGS2 RGS4 RHOQ RIDA RPAP3 RSAD2 RTP4 S100A14 S100A9 SAP30 SAT1 SCGB2A2 SDC1 SDS SELENOP SELENOT SELENOW SERPINB5 SH3TC1 SIKE1 SLC16A4 SLC16A6 SLC25A16 SLC27A2
SLC6A1 SMARCE1 SMS SNAI2 SNRPG SOD1 SPRED2 SPRR1B SPRR3 SSB SSBP2 STK17A SWAP70 SYNJ2BP TANK TEAD1 TFPI TFPI2 TM4SF1 TMEM131L TMEM14A TMEM267 TMPRSS3 TMT1A TNFAIP6
TRIM29 TSLIG3A TTC9 TTYH1 UBE2D1 UBE2L6 UGP2 UGT2B4 UPK1B VAMP8 VCAM1 VRK1 VRK2 VTCN1 WASL WWP1 YBX3 YWHAQ ZBTB38 ZNF226
